Organism: Homo sapiens
Source: Enrichr library LINCS L1000 Chem Pert
Set type: genes differentially expressed after treatment with a drug or compound
Resource: https://clue.io/

Up-regulated or higher (125):
- LHX1 (LIM homeobox 1)
- SRPK3 (SRSF protein kinase 3)
- ZNF329 (zinc finger protein 329)
- SRC (SRC proto-oncogene, non-receptor tyrosine kinase)
- PLS3 (plastin 3)
- ODR4 (odr-4 GPCR localization factor homolog)
- PATJ (PATJ crumbs cell polarity complex component)
- SPPL2B (signal peptide peptidase like 2B)
- NPM1 (nucleophosmin 1)
- CD44 (CD44 molecule (IN blood group))
- HMOX1 (heme oxygenase 1)
- NBR1 (NBR1 autophagy cargo receptor)
- OR10H2 (olfactory receptor family 10 subfamily H member 2)
- PTK2B (protein tyrosine kinase 2 beta)
- WASHC4 (WASH complex subunit 4)
- MT1G (metallothionein 1G)
- MTMR7 (myotubularin related protein 7)
- P4HA2 (prolyl 4-hydroxylase subunit alpha 2)
- PTMA (prothymosin alpha)
- CCND2 (cyclin D2)
- ERG (ETS transcription factor ERG)
- NCR3 (natural cytotoxicity triggering receptor 3)
- PLSCR2 (phospholipid scramblase 2)
- AASS (aminoadipate-semialdehyde synthase)
- MTMR1 (myotubularin related protein 1)
- SLC29A1 (solute carrier family 29 member 1 (Augustine blood group))
- UBAP2L (ubiquitin associated protein 2 like)
- PRX (periaxin)
- KCNF1 (potassium voltage-gated channel modifier subfamily F member 1)
- DPT (dermatopontin)
- PKP3 (plakophilin 3)
- KDM4C (lysine demethylase 4C)
- PODXL (podocalyxin like)
- PLXNB1 (plexin B1)
- POU3F1 (POU class 3 homeobox 1)
- NR0B2 (nuclear receptor subfamily 0 group B member 2)
- CCHCR1 (coiled-coil alpha-helical rod protein 1)
- DTL (denticleless E3 ubiquitin protein ligase adapter)
- ACTG1 (actin gamma 1)
- B9D2 (B9 domain containing 2)
- PLP1 (proteolipid protein 1)
- IGFBP1 (insulin like growth factor binding protein 1)
- CRTC3 (CREB regulated transcription coactivator 3)
- RAB2A (RAB2A, member RAS oncogene family)
- GRIK1 (glutamate ionotropic receptor kainate type subunit 1)
- PLXDC1 (plexin domain containing 1)
- DUT (deoxyuridine triphosphatase)
- CCL25 (C-C motif chemokine ligand 25)
- HBB (hemoglobin subunit beta)
- HSP90B1 (heat shock protein 90 beta family member 1)
- IL27RA (interleukin 27 receptor subunit alpha)
- LONP2 (lon peptidase 2, peroxisomal)
- ADH5 (alcohol dehydrogenase 5 (class III), chi polypeptide)
- PLVAP (plasmalemma vesicle associated protein)
- CFH (complement factor H)
- MEIS3P1 (Meis homeobox 3 pseudogene 1)
- GAPDH (glyceraldehyde-3-phosphate dehydrogenase)
- INVS (inversin)
- RNASEH2A (ribonuclease H2 subunit A)
- KCNMA1 (potassium calcium-activated channel subfamily M alpha 1)
- PHGDH (phosphoglycerate dehydrogenase)
- LAP3 (leucine aminopeptidase 3)
- RIMS2 (regulating synaptic membrane exocytosis 2)
- RREB1 (ras responsive element binding protein 1)
- EPOR (erythropoietin receptor)
- POLD4 (DNA polymerase delta 4, accessory subunit)
- LRFN4 (leucine rich repeat and fibronectin type III domain containing 4)
- POLR3F (RNA polymerase III subunit F)
- DCLK1 (doublecortin like kinase 1)
- C5 (complement C5)
- NR4A2 (nuclear receptor subfamily 4 group A member 2)
- UBE2C (ubiquitin conjugating enzyme E2 C)
- STX1A (syntaxin 1A)
- DNAI2 (dynein axonemal intermediate chain 2)
- FBXO9 (F-box protein 9)
- ELAC2 (elaC ribonuclease Z 2)
- PRCP (prolylcarboxypeptidase)
- SLC30A10 (solute carrier family 30 member 10)
- BAP1 (BRCA1 associated deubiquitinase 1)
- SMC1A (structural maintenance of chromosomes 1A)
- ENTREP3 (endosomal transmembrane epsin interactor 3)
- CRY2 (cryptochrome circadian regulator 2)
- UTP25 (UTP25 small subunit processome component)
- LSM14A (LSM14A mRNA processing body assembly factor)
- BRD3OS (BRD3 opposite strand)
- FOXC2 (forkhead box C2)
- DIMT1 (DIM1 rRNA methyltransferase and ribosome maturation factor)
- DKFZP434A062 (uncharacterized LOC26102)
- PPP1R14B (protein phosphatase 1 regulatory inhibitor subunit 14B)
- ANK1 (ankyrin 1)
- UTP14A (UTP14A small subunit processome component)
- DICER1 (dicer 1, ribonuclease III)
- OR1D2 (olfactory receptor family 1 subfamily D member 2)
- AKAP8L (A-kinase anchoring protein 8 like)
- SERPINB13 (serpin family B member 13)
- ATP2B1 (ATPase plasma membrane Ca2+ transporting 1)
- VWA7 (von Willebrand factor A domain containing 7)
- DECR2 (2,4-dienoyl-CoA reductase 2)
- DOCK6 (dedicator of cytokinesis 6)
- APOE (apolipoprotein E)
- NRG1 (neuregulin 1)
- MARS1 (methionyl-tRNA synthetase 1)
- CFAP298 (cilia and flagella associated protein 298)
- H2BC8 (H2B clustered histone 8)
- ZNF586 (zinc finger protein 586)
- CNKSR1 (connector enhancer of kinase suppressor of Ras 1)
- BARX1 (BARX homeobox 1)
- ABR (ABR activator of RhoGEF and GTPase)
- TADA3 (transcriptional adaptor 3)
- HAX1 (HCLS1 associated protein X-1)
- EI24 (EI24 autophagy associated transmembrane protein)
- SLC22A1 (solute carrier family 22 member 1)
- NR0B1 (nuclear receptor subfamily 0 group B member 1)
- CDH3 (cadherin 3)
- OGFRL1 (opioid growth factor receptor like 1)
- HUNK (hormonally up-regulated Neu-associated kinase)
- TJAP1 (tight junction associated protein 1)
- AP2S1 (adaptor related protein complex 2 subunit sigma 1)
- MAP2K2 (mitogen-activated protein kinase kinase 2)
- MIIP (migration and invasion inhibitory protein)
- NOX4 (NADPH oxidase 4)
- RNF34 (ring finger protein 34)
- GBE1 (1,4-alpha-glucan branching enzyme 1)
- SQLE (squalene epoxidase)
- MELK (maternal embryonic leucine zipper kinase)

Down-regulated or lower (41):
ACO2 AKR1A1 ARF1 ARHGEF7 ASB1 ATP5MG ATXN7L1 BUB1 C9 CACNB1 CBFA2T2 CBS CDK5RAP3 CDKN1C CNTNAP1 COPB2 CYP1A1 DCAF8 DCK DDX19A DHRS7B DLK2 DNPH1 DOK4 DUSP7
FTH1P5 GINS3 GM2A HAND2 HS3ST1 NOSIP NTRK2 OR10J1 PGRMC1 PSMG1 SESN1 SPAG7 STAT5B TLE6 TNFRSF21 ZMIZ1

Gene set: CPC006 SW620 6H-piplartine-10.0
